Gene list: BRD-K68007270_-666_MCF7_6.0_h_10.0_um
Species: Homo sapiens
Database: Harmonizome dataset LINCS L1000 CMAP Signatures of Differentially Expressed Genes for Small Molecules
Set type: small molecule perturbation
Association: gene-small molecule associations by differential expression of gene following small molecule perturbation
Measurement: gene expression by L1000 assay

Increased expression (107):
- 1060P11.3
- ABCG2 (ATP binding cassette subfamily G member 2 (JR blood group))
- AKR1B1 (aldo-keto reductase family 1 member B)
- ALDOC (aldolase, fructose-bisphosphate C)
- ANO1 (anoctamin 1)
- ANXA6 (annexin A6)
- APOBEC3B (apolipoprotein B mRNA editing enzyme catalytic subunit 3B)
- ARG2 (arginase 2)
- ARHGEF2 (Rho/Rac guanine nucleotide exchange factor 2)
- ASNS (asparagine synthetase (glutamine-hydrolyzing))
- ASS1 (argininosuccinate synthase 1)
- ATF3 (activating transcription factor 3)
- BIRC3 (baculoviral IAP repeat containing 3)
- CCNG2 (cyclin G2)
- CD99 (CD99 molecule (Xg blood group))
- CFD (complement factor D)
- CHAC1 (ChaC glutathione specific gamma-glutamylcyclotransferase 1)
- CHMP4A (charged multivesicular body protein 4A)
- CLEC11A (C-type lectin domain containing 11A)
- CRABP2 (cellular retinoic acid binding protein 2)
- CRIP1 (cysteine rich protein 1)
- CTH (cystathionine gamma-lyase)
- CXCL6 (C-X-C motif chemokine ligand 6)
- CYBA (cytochrome b-245 alpha chain)
- CYP1B1 (cytochrome P450 family 1 subfamily B member 1)
- DDIT3 (DNA damage inducible transcript 3)
- DDIT4 (DNA damage inducible transcript 4)
- DDX3Y (DEAD-box helicase 3 Y-linked)
- DNAJC12 (DnaJ heat shock protein family (Hsp40) member C12)
- DSTN (destrin, actin depolymerizing factor)
- EIF1AY (eukaryotic translation initiation factor 1A Y-linked)
- FADS1 (fatty acid desaturase 1)
- FBXO11 (F-box protein 11)
- FCGBP (Fc gamma binding protein)
- FOXF1 (forkhead box F1)
- FXYD5 (FXYD domain containing ion transport regulator 5)
- GDF15 (growth differentiation factor 15)
- GFPT1 (glutamine--fructose-6-phosphate transaminase 1)
- GLRX (glutaredoxin)
- H1-0 (H1.0 linker histone)
- H1-10 (H1.10 linker histone)
- HERPUD1 (homocysteine inducible ER protein with ubiquitin like domain 1)
- HILPDA (hypoxia inducible lipid droplet associated)
- HMOX1 (heme oxygenase 1)
- IDI1 (isopentenyl-diphosphate delta isomerase 1)
- IER3 (immediate early response 3)
- IGHA1 (immunoglobulin heavy constant alpha 1)
- IL32 (interleukin 32)
- INHBE (inhibin subunit beta E)
- INSIG1 (insulin induced gene 1)
- ISG20 (interferon stimulated exonuclease gene 20)
- ISYNA1 (inositol-3-phosphate synthase 1)
- ITM2C (integral membrane protein 2C)
- KCNK3 (potassium two pore domain channel subfamily K member 3)
- KMO (kynurenine 3-monooxygenase)
- KRT19 (keratin 19)
- LGALS1 (galectin 1)
- LXN (latexin)
- MAGED2 (MAGE family member D2)
- MCAM (melanoma cell adhesion molecule)
- MLLT11 (MLLT11 transcription factor 7 cofactor)
- MZB1 (marginal zone B and B1 cell specific protein)
- NES (nestin)
- NPTX2 (neuronal pentraxin 2)
- OGFRL1 (opioid growth factor receptor like 1)
- OLFM4 (olfactomedin 4)
- OPN3 (opsin 3)
- PAPOLA (poly(A) polymerase alpha)
- PAQR3 (progestin and adipoQ receptor family member 3)
- PCK2 (phosphoenolpyruvate carboxykinase 2, mitochondrial)
- PEG10 (paternally expressed 10)
- PENK (proenkephalin)
- PLAT (plasminogen activator, tissue type)
- PLK2 (polo like kinase 2)
- PPP2R3C (protein phosphatase 2 regulatory subunit B''gamma)
- PRAF2 (PRA1 domain family member 2)
- PROM1 (prominin 1)
- PSPH (phosphoserine phosphatase)
- RARRES1 (retinoic acid receptor responder 1)
- RBP1 (retinol binding protein 1)
- RFX5 (regulatory factor X5)
- RPS4Y1 (ribosomal protein S4 Y-linked 1)
- RTN2 (reticulon 2)
- S100P (S100 calcium binding protein P)
- SCGB2A2 (secretoglobin family 2A member 2)
- SEC23A (SEC23 homolog A, COPII component)
- SLC16A4 (solute carrier family 16 member 4)
- SLC24A3 (solute carrier family 24 member 3)
- SLC25A14 (solute carrier family 25 member 14)
- SLC2A10 (solute carrier family 2 member 10)
- SLC2A6 (solute carrier family 2 member 6)
- SOD2 (superoxide dismutase 2)
- STC2 (stanniocalcin 2)
- SYNGR3 (synaptogyrin 3)
- TAC1 (tachykinin precursor 1)
- TFPI (tissue factor pathway inhibitor)
- TGFBI (transforming growth factor beta induced)
- TIMP1 (TIMP metallopeptidase inhibitor 1)
- TMEFF1 (transmembrane protein with EGF like and two follistatin like domains 1)
- TNFAIP3 (TNF alpha induced protein 3)
- TPSAB1 (tryptase alpha/beta 1)
- TRIM2 (tripartite motif containing 2)
- TSC22D3 (TSC22 domain family member 3)
- TSPAN13 (tetraspanin 13)
- TUBA1A (tubulin alpha 1a)
- VAMP1 (vesicle associated membrane protein 1)
- VCAN (versican)

Decreased expression (70):
- NUAK1 (NUAK family kinase 1)
- TMEM259 (transmembrane protein 259)
- GOLGA8A (golgin A8 family member A)
- MFN2 (mitofusin 2)
- SEMA3C (semaphorin 3C)
- GPNMB (glycoprotein nmb)
- CCT5 (chaperonin containing TCP1 subunit 5)
- KANK1 (KN motif and ankyrin repeat domains 1)
- FKBP5 (FKBP prolyl isomerase 5)
- AKR1C2 (aldo-keto reductase family 1 member C2)
- COBLL1 (cordon-bleu WH2 repeat protein like 1)
- BHLHE41 (basic helix-loop-helix family member e41)
- S100A2 (S100 calcium binding protein A2)
- IGHMBP2 (immunoglobulin mu DNA binding protein 2)
- AUTS2 (activator of transcription and developmental regulator AUTS2)
- RRP8 (ribosomal RNA processing 8)
- CRIM1 (cysteine rich transmembrane BMP regulator 1)
- PPL (periplakin)
- PBX3 (PBX homeobox 3)
- SDC2 (syndecan 2)
- CBLB (Cbl proto-oncogene B)
- ABCA1 (ATP binding cassette subfamily A member 1)
- SELENOP (selenoprotein P)
- GJA1 (gap junction protein alpha 1)
- RRP12 (ribosomal RNA processing 12 homolog)
- CCND1 (cyclin D1)
- MCL1 (MCL1 apoptosis regulator, BCL2 family member)
- MAF (MAF bZIP transcription factor)
- ABHD2 (abhydrolase domain containing 2, acylglycerol lipase)
- PLEC (plectin)
- ADO (2-aminoethanethiol dioxygenase)
- SATB1 (SATB homeobox 1)
- ACSL1 (acyl-CoA synthetase long chain family member 1)
- TCF4 (transcription factor 4)
- PRKAR2A (protein kinase cAMP-dependent type II regulatory subunit alpha)
- DKK3 (dickkopf Wnt signaling pathway inhibitor 3)
- AKAP1 (A-kinase anchoring protein 1)
- IGL (immunoglobulin lambda locus)
- ITGB4 (integrin subunit beta 4)
- IFRD2 (interferon related developmental regulator 2)
- ALCAM (activated leukocyte cell adhesion molecule)
- TPR (translocated promoter region, nuclear basket protein)
- SPRR1B (small proline rich protein 1B)
- DDX21 (DExD-box helicase 21)
- SNX7 (sorting nexin 7)
- KMT5B (lysine methyltransferase 5B)
- PDGFA (platelet derived growth factor subunit A)
- RRS1 (regulator of ribosome synthesis 1)
- WDR1 (WD repeat domain 1)
- CXCL9 (C-X-C motif chemokine ligand 9)
- ZBTB16 (zinc finger and BTB domain containing 16)
- ENPP2 (ectonucleotide pyrophosphatase/phosphodiesterase 2)
- PURA (purine rich element binding protein A)
- NOP16 (NOP16 nucleolar protein)
- COL11A1 (collagen type XI alpha 1 chain)
- ZCCHC2 (zinc finger CCHC-type containing 2)
- CHST2 (carbohydrate sulfotransferase 2)
- AKR1C1 (aldo-keto reductase family 1 member C1)
- ABLIM1 (actin binding LIM protein 1)
- NAT1 (N-acetyltransferase 1)
- MFAP5 (microfibril associated protein 5)
- C1orf116 (chromosome 1 open reading frame 116)
- LAMP3 (lysosome associated membrane protein 3)
- GLUL (glutamate-ammonia ligase)
- PFKP (phosphofructokinase, platelet)
- ZFP36L2 (ZFP36 like 2 zinc finger CCCH-type)
- PCDH9 (protocadherin 9)
- CD36 (CD36 molecule (CD36 blood group))
- PUS7 (pseudouridine synthase 7)
- KRT5 (keratin 5)
